Gene set: Lasmiditan
Species: Homo sapiens
Database: Enrichr library Proteomics Drug Atlas 2023
Set type: proteins whose abundance changes after treatment with a compound
Resource: https://www.nature.com/articles/s41587-022-01539-0

Up-regulated or higher (145):
ABCC5 ABHD16A ADAM21 ADAMTS7 AGTRAP ALG13 ANKS6 AOC1 APBB1 ARG2 ARHGEF17 ARNT2 ASB8 ATG2B ATXN1L AUNIP AZGP1 BACH2 BBS9 BCKDHB BORA BRSK2 CA8 CBLC CCDC32
CCNE1 CCPG1 CD63 CD82 CDC25B CHST12 CKM COBL COMMD5 CYP4F22 DCAF12 DCAF5 DCLRE1B DES DHTKD1 DNAL4 DPY30 DRC4 DST EPOP F8A1 FAM110A FAM117A FGFR1OP2 FHIT
FRMPD1 GKAP1 GLMP GPN2 HAS3 IGFBP3 IMMP2L ITGA1 ITGB8 KLHL20 KMT2B L1CAM LAD1 LOXL2 LTBP4 LZTS1 MAP1A MBP MCTP2 MED30 MMACHC MMADHC MOCS1 MPND MPV17L2
MSLN MTSS1 NFIA NFKBIL1 NKAPD1 NLGN2 NMU NR1D2 NUCB2 NUDT14 OGFOD2 PALB2 PDGFC PHF12 PI4K2B PIK3CD PLA2G6 PLPP6 PLXND1 PPFIA3 PRAME PTPRU RAB11FIP4 RASSF5 RASSF8
RBBP9 RFX2 RHBDD2 RNASEH1 RPL31 RTN2 S100A14 SAMD4A SAP30L SDCCAG8 SEC14L1 SEMA3A SEZ6L2 SIPA1L2 SPEG STOML1 SYNE3 TAB1 TAPT1 TGFB1I1 TGFBR3 TIGD5 TMEM14C TMEM40 TMEM63A
TMEM9B TNK2 TNNI3 TOMM40L TOX2 TRIM11 TRIM14 TSPAN3 TTC27 TTYH3 TXNDC16 UNC93B1 VIM VPS37C WASHC3 WNT10B WNT16 YIF1A ZNF518B ZNF805

Down-regulated or lower (143):
- ASAH1 (N-acylsphingosine amidohydrolase 1)
- ZDHHC18 (zDHHC palmitoyltransferase 18)
- SLC25A36 (solute carrier family 25 member 36)
- GNB5 (G protein subunit beta 5)
- TNFAIP8 (TNF alpha induced protein 8)
- MRM1 (mitochondrial rRNA methyltransferase 1)
- AFG1L (AFG1 like ATPase)
- HMGB2 (high mobility group box 2)
- ZNF76 (zinc finger protein 76)
- SLC25A37 (solute carrier family 25 member 37)
- RETREG2 (reticulophagy regulator family member 2)
- PPP2R5C (protein phosphatase 2 regulatory subunit B'gamma)
- H1-3 (H1.3 linker histone, cluster member)
- USP53 (ubiquitin specific peptidase 53)
- CADPS (calcium dependent secretion activator)
- ZIC5 (Zic family zinc finger 5)
- DYNLRB1 (dynein light chain roadblock-type 1)
- CLP1 (cleavage factor polyribonucleotide kinase subunit 1)
- GTF2A2 (general transcription factor IIA subunit 2)
- FAM120C (family with sequence similarity 120 member C)
- ANKRD10 (ankyrin repeat domain 10)
- MRPL51 (mitochondrial ribosomal protein L51)
- APOBEC3D (apolipoprotein B mRNA editing enzyme catalytic subunit 3D)
- WDR54 (WD repeat domain 54)
- GRK3 (G protein-coupled receptor kinase 3)
- RBM23 (RNA binding motif protein 23)
- MYL3 (myosin light chain 3)
- ACVR1B (activin A receptor type 1B)
- SH3BGRL2 (SH3 domain binding glutamate rich protein like 2)
- DTWD2 (DTW motif tRNA-uridine aminocarboxypropyltransferase 2)
- SEC22A (SEC22 homolog A, vesicle trafficking protein)
- ZNF189 (zinc finger protein 189)
- BTF3L4 (basic transcription factor 3 like 4)
- ZBTB38 (zinc finger and BTB domain containing 38)
- ZNF711 (ZFX family zinc finger ZNF711)
- CSGALNACT2 (chondroitin sulfate N-acetylgalactosaminyltransferase 2)
- ASTE1 (asteroid structure-specific endonuclease 1)
- PIP5K1A (phosphatidylinositol-4-phosphate 5-kinase type 1 alpha)
- ALG10B (ALG10 alpha-1,2-glucosyltransferase B)
- POP5 (POP5 ribonuclease P/MRP subunit)
- SMPD1 (sphingomyelin phosphodiesterase 1)
- ZNF696 (zinc finger protein 696)
- MOB3A (MOB kinase activator 3A)
- RAB19 (RAB19, member RAS oncogene family)
- ZNF587 (zinc finger protein 587)
- PCMTD1 (protein-L-isoaspartate (D-aspartate) O-methyltransferase domain containing 1)
- DEGS1 (delta 4-desaturase, sphingolipid 1)
- TNNI3K (TNNI3 interacting kinase)
- SINHCAF (SIN3-HDAC complex associated factor)
- SLC38A7 (solute carrier family 38 member 7)
- H1-0 (H1.0 linker histone)
- TAPBP (TAP binding protein)
- PMF1 (polyamine modulated factor 1)
- GPN3 (GPN-loop GTPase 3)
- FAM20C (FAM20C golgi associated secretory pathway kinase)
- RIN3 (Ras and Rab interactor 3)
- HNF4A (hepatocyte nuclear factor 4 alpha)
- SLC7A6 (solute carrier family 7 member 6)
- GLT8D1 (glycosyltransferase 8 domain containing 1)
- RPL36A (ribosomal protein L36a)
- ATG101 (autophagy related 101)
- ADGRL1 (adhesion G protein-coupled receptor L1)
- LSM5 (LSM5 homolog, U6 small nuclear RNA and mRNA degradation associated)
- GNAI1 (G protein subunit alpha i1)
- SLC19A2 (solute carrier family 19 member 2)
- RNF115 (ring finger protein 115)
- VPS54 (VPS54 subunit of GARP complex)
- TNFRSF21 (TNF receptor superfamily member 21)
- TNFRSF10B (TNF receptor superfamily member 10b)
- GNAI3 (G protein subunit alpha i3)
- HAUS7 (HAUS augmin like complex subunit 7)
- H1-5 (H1.5 linker histone, cluster member)
- UBQLN1 (ubiquilin 1)
- PEX5 (peroxisomal biogenesis factor 5)
- KAT6B (lysine acetyltransferase 6B)
- GNB2 (G protein subunit beta 2)
- PIM1 (Pim-1 proto-oncogene, serine/threonine kinase)
- GTF2H2 (general transcription factor IIH subunit 2)
- BBS1 (Bardet-Biedl syndrome 1)
- ERVMER34-1 (endogenous retrovirus group MER34 member 1, envelope)
- NR1D1 (nuclear receptor subfamily 1 group D member 1)
- ZNF721 (zinc finger protein 721)
- ZNF28 (zinc finger protein 28)
- ATXN7L3B (ataxin 7 like 3B)
- GPR179 (G protein-coupled receptor 179)
- NEIL1 (nei like DNA glycosylase 1)
- COQ8A (coenzyme Q8A)
- CREBZF (CREB/ATF bZIP transcription factor)
- FAM241A (family with sequence similarity 241 member A)
- SP100 (SP100 nuclear body protein)
- TRAM2 (translocation associated membrane protein 2)
- TRPM7 (transient receptor potential cation channel subfamily M member 7)
- TEAD2 (TEA domain transcription factor 2)
- FBXO34 (F-box protein 34)
- ZDBF2 (zinc finger DBF-type containing 2)
- TRMT2B (tRNA methyltransferase 2B)
- DOHH (deoxyhypusine hydroxylase)
- GNG5 (G protein subunit gamma 5)
- KIZ (kizuna centrosomal protein)
- MITD1 (microtubule interacting and trafficking domain containing 1)
- CTDSP1 (CTD small phosphatase 1)
- PTS (6-pyruvoyltetrahydropterin synthase)
- ELOVL1 (ELOVL fatty acid elongase 1)
- SNRPD1 (small nuclear ribonucleoprotein D1 polypeptide)
- NR1H2 (nuclear receptor subfamily 1 group H member 2)
- SREBF1 (sterol regulatory element binding transcription factor 1)
- KLHDC2 (kelch domain containing 2)
- STK36 (serine/threonine kinase 36)
- TRAPPC11 (trafficking protein particle complex subunit 11)
- ADAT2 (adenosine deaminase tRNA specific 2)
- TCF19 (transcription factor 19)
- MAGEA6 (MAGE family member A6)
- TBC1D24 (TBC1 domain family member 24)
- B4GALT2 (beta-1,4-galactosyltransferase 2)
- EIF1AY (eukaryotic translation initiation factor 1A Y-linked)
- ZRSR2 (zinc finger CCCH-type, RNA binding motif and serine/arginine rich 2)
- SH3YL1 (SH3 and SYLF domain containing 1)
- ZNF740 (zinc finger protein 740)
- DVL1 (dishevelled segment polarity protein 1)
- CGRRF1 (cell growth regulator with ring finger domain 1)
- BAZ2B (bromodomain adjacent to zinc finger domain 2B)
- ZNF766 (zinc finger protein 766)
- TULP3 (TUB like protein 3)
- GFOD2 (Gfo/Idh/MocA-like oxidoreductase domain containing 2)
- ABCC3 (ATP binding cassette subfamily C member 3)
- RUSC1 (RUN and SH3 domain containing 1)
- PIGU (phosphatidylinositol glycan anchor biosynthesis class U)
- HSPG2 (heparan sulfate proteoglycan 2)
- SLC6A8 (solute carrier family 6 member 8)
- ARHGEF39 (Rho guanine nucleotide exchange factor 39)
- KCTD5 (potassium channel tetramerization domain containing 5)
- ABHD3 (abhydrolase domain containing 3, phospholipase)
- MKRN3 (makorin ring finger protein 3)
- RP9 (RP9 pre-mRNA splicing factor)
- CRY2 (cryptochrome circadian regulator 2)
- H1-4 (H1.4 linker histone, cluster member)
- SERINC1 (serine incorporator 1)
- ATE1 (arginyltransferase 1)
- MEST (mesoderm specific transcript)
- MFSD8 (major facilitator superfamily domain containing 8)
- AREG (amphiregulin)
- KLHL22 (kelch like family member 22)
- MAF1 (MAF1 negative regulator of RNA polymerase III)
